Organism: Homo sapiens
Source: Enrichr library RummaGEO DrugPerturbations 2025 (part 1 of 2)
Set type: genes differentially expressed after treatment with a drug or compound
Resource: https://rummageo.com/

Up-regulated or higher (1390):
GFPT1, CABLES2, DDIT3, SP140L, TF, TM6SF1, TNFRSF4, DENND3, GPR153, RPS12, KCP, RPS3A, TBC1D10C, ZBP1, PGLS, HOOK1, NTAN1, GPSM1, NOXA1, MUS81, TMSB4X, PIGZ, NPIPA9, DPP7, ATG2A,
ATP2C2, GPAA1, MTFR1L, TBC1D17, RPS8, NLGN2, ACSF2, CYB5R1, RNF19B, METRNL, CFAP70, COQ5, PELI3, CPT1A, IQGAP3, RPS27, NAPB, FIBP, IL1A, DCST2, TK2, ERAP1, ATP8B3, PGPEP1, POU5F1B,
GYPC, ZSWIM8, S100P, JSRP1, ETFB, KIAA0232, JOSD2, CCS, UNC5B, VPS9D1, SUMF2, ZFHX3, TTLL3, BBC3, KLHL22, GPC1, FN3KRP, RPL12, JDP2, ZNF112, ENKD1, IMPG2, MGAT4B, CCDC159, TYK2,
CYTH1, PLD3, MARCHF2, PTPRJ, EEF1A1, PLXNB1, RPL4, CPEB1, OPTN, SARS1, NMRAL1, DDAH2, MIF4GD, PIM3, FAM174B, TNFSF9, ZNF358, NELFE, XIRP1, RPL23, HOOK2, TUBB2B, ECH1, IFI35, CDK9,
DGCR6L, GPR137, MTHFR, STRADA, PEX11G, NINJ1, CPQ, EDEM1, NHLRC4, PMM1, CROCC, CREG1, VPS11, RAB13, HGSNAT, AMH, CCL2, TMPRSS11F, TNS3, CCNG2, TOM1L2, PEX7, RTL8C, NAPRT, NIN,
FOXO6, BEGAIN, SBF1, FASTK, SREBF2, LEMD2, CDK20, ULK1, DSE, CCDC74B, TP53, OFD1, EGFL8, RIMKLB, FZD2, IL20RB, C1QL1, RPS11, SLC30A2, CD99L2, GAL3ST4, FSTL3, UBE2Z, IRAK2, ZNF700,
AGO4, IL32, MAN2B1, GRHL1, MICAL1, CHMP4B, ACD, MEF2B, GALNT12, FAM229A, ZNF211, C1RL, TRPT1, PRR36, APBA3, PLEKHF1, AARS1, AP5Z1, ING4, SLC39A13, ATP2A1, SMIM26, PRPSAP1, RASGRP3, LURAP1L,
VPS51, UBE3B, PALM, KCNC4, DEF8, PHC1, COL6A2, ZNF493, ZXDC, LLGL1, GRIK5, MRAP2, SMDT1, BBS2, NAGK, SERPINF2, MAP1LC3B, YIPF4, COG4, MDP1, SUMF1, MAN2B2, IER3, MTCH1, RNF145,
BRICD5, EML2, R3HDM2, C4A, C5AR1, ZSWIM4, BNIP3L, TLNRD1, GBGT1, BCAN, RPL9, SLC9D1, RIMBP3C, WNT2B, CD9, CREB3L4, PPP1R3E, RPL28, TOLLIP, SYF2, ANXA11, COPE, RTL8A, TTYH1, SSR4,
ODAD2, KDELR3, CTSB, C19orf18, IFI6, PRICKLE1, TMEM267, PHLDA1, MAPRE3, TBC1D14, TUBB2A, AMDHD2, FAM111A, ATF6B, NR1H2, LOXL4, RAP1GAP, PRKD2, RPL31, HAX1, CYTH4, LRRC56, PEDS1, IFI27L1, JUN,
MRNIP, MYO7A, LIF, IER5L, LOC102724023, PLIN5, CDC25C, THEM4, C11orf96, SLC43A1, RBM47, STX5, SSC4D, ANKRD22, ZNF76, LRSAM1, DMBX1, SPAG7, DUSP28, APOE, TMEM44, FASN, DSN1, UBXN6, PAQR6,
TRIM6-TRIM34, NFKBIA, P2RY8, NUDT6, ACADS, GHITM, CERS1, ZNF319, GPX4, FAM114A1, RPS20, CHST3, TMEM198, CEP57, ZNF140, RTN2, TPSD1, RHEBL1, IL37, TIMM17B, TAMALIN, RPS7, EVA1B, MUC4, RPL37,
LONP1, CADPS, CBX7, CACNA1F, NPIPB3, PNPLA4, SLC38A10, TM4SF19, RGL2, RENBP, MYL6, QARS1, SLC25A14, PPCDC, ZNF208, DYRK1B, NATD1, TTLL10, SRD5A3, NCOA4, CD69, RPLP2, PCK2, HINFP, NCOA7,
ATF4, GYPB, PRDX5, SIRT2, TNF, HEPH, ASXL1, FAM117A, CAMK1G, OR4D1, RPH3AL, ARMCX6, RPS27A, RBM41, PRRT1, SCARF1, ATXN2L, ZNF736, RRAGD, DAPP1, PPP2R5B, NHSL3, ZNF517, MAP1B, CERS6,
ATP5PD, PRRT2, RPL30, BCL3, TMPRSS9, POU6F1, RPS6, EIF3L, PIGQ, PTAFR, POLA2, RPS15A, EDEM2, EIF4EBP2, C1QTNF6, ZC3H7A, STMN1, MAP3K10, TBC1D10A, VENTX, IL17RA, ZER1, RPS25, KRT19, PDK4,
TMEM265, LRRC1, WDFY1, TES, PPY, ERN1, ABCA5, GCNA, DMPK, TESK1, ERFE, LAMP3, NADSYN1, RNF112, PFKL, EEF1G, GPHA2, COMMD7, RPL7, ABHD12, CARD19, CCDC78, SLC9A8, GDPD4, OS9,
CEL, RPLP1, GDAP1L1, ZDHHC24, HSDL1, AGA, TINF2, HMGCL, HEXB, IER5, BACH2, ZDHHC12, ZNF268, TRIM5, TSC22D1, THRSP, GPR78, ATP6AP1, IFT80, FBF1, IL17REL, FANCG, MIGA2, FBXW4, WDR97,
KCND1, FNIP2, GABARAP, UCN, TMCC3, AKAP17A, PACS2, MANBA, TP73, C20orf204, HPD, WDR13, TLCD2, RPS18, WDR45, ERICH2, CCDC154, SMG9, SCN4A, RNF103-CHMP3, SQSTM1, NUCB1, CCNL2, MXD4, HIGD2A,
PHGDH, MCEE, CD276, ZNF429, TNXB, KLF6, SDC3, GTPBP2, ANXA5, ZNF548, ERCC1, MZT2B, BBLN, EIF2AK1, MAMDC4, PCED1A, RPL36A, MYO1E, SURF1, MAN1A1, LTBP4, ZSWIM7, VEGFB, SLC25A23, DLK1,
WNT9A, RHPN1, TRPV6, STX1B, CTSD, SH3TC1, ERBB2, PLAU, RIMS3, POU2F2, GJB7, FAM50A, SH3BP2, ORAI2, YPEL1, SMAD1, C22orf23, ZNF577, AMHR2, PTTG1IP, GMPPB, CKM, NPIPB15, SGSM2, ZSCAN4,
SLC39A7, IRF2BPL, ZNF554, RPS9, RNF115, AJM1, FHIT, MAFA, ZACN, DHTKD1, RPS14, SSC5D, SLC7A5, CNPPD1, ARRDC1, TECPR1, HECA, MRPS6, MSANTD3, KNTC1, DYNC2I2, SLC2A11, C21orf58, EPB41, NPIPB5,
CTNS, DMWD, PRAF2, BMP1, COL23A1, SPECC1, ZNF100, BPHL, ZDHHC11, PLEKHM2, SIX5, NPC2, NOL3, MAN2C1, ALAS2, MPZL3, CMTM1, DHRSX, TAPBP, UPK3BL1, CSTB, NFE2L1, TAF12, TTC21A, TBC1D20,
INHBE, ACBD4, PLAAT3, OR4F15, IDH2, PTOV1, CUL7, IGBP1, SQLE, NUDT14, TSPAN3, TP53I13, FBXO4, MOK, SIRT5, TEAD2, C3, HSCB, C8orf58, BHLHE41, FCSK, BEST1, RPL37A, DDB2, CRAT,
ADM2, RPL7A, B4GALT5, C1R, CDK5RAP3, SMIM19, CZIB, SELENOM, PHYH, LZTS3, RNF19A, SCX, IFNGR2, CELSR3, MAP4K5, CTNNBIP1, ATF5, CTTN, CD58, BAIAP2L1, ABO, PTPRH, RPS23, MATCAP2, VMA22,
HYI, TMEM144, SCN1B, TXNRD3, DCTN3, TSC22D3, LRRC37B, SFI1, FBXL20, CXCL2, SERPINF1, ATG4B, IDUA, CRYL1, APOL6, PPP2R3B, PRKCSH, GDI1, COL7A1, PRSS16, STARD10, C12orf57, TNFRSF18, C11orf21, ZNF83,
APOBEC3H, SLC12A7, SYNE3, GAS6, STX3, SRGAP2B, ZNF266, ZNF839, ARL6IP4, RPL22, RHOQ, GCAT, TIMP1, SAPCD1, TMEM59, CSF2, TCAF1, TNIP1, PHF21A, ITPKA, ALDH16A1, AKR7A3, ECI1, ANGPTL4, SLC27A2,
CYTH2, ASIC3, COL9A2, FAM178B, TBC1D3I, FAM3A, PNPLA1, HPS1, ASAP3, PTPN9, PROB1, SWI5, RPS16, PINK1, ABCA3, GP1BA, PABPC1L, ZNF579, CEBPD, RPL34, MAPK8IP1, TRAF4, GRN, IHO1, RABAC1,
C5, WDTC1, IL11RA, OTUD5, RNF144A, TRIM63, FHIP1B, BTG1, PNMA6A, ZNF417, ODAD1, CEBPB, EIF4EBP1, WARS1, ACAD10, CEBPG, VSIG10L, FLYWCH2, PMAIP1, ANO9, HEXD, HS1BP3, KIFC2, RNF5, KIAA0319L,
COG1, STX2, ISYNA1, DUSP22, ACP5, PBXIP1, RELB, CD82, CUL9, CIRBP, NCAPH2, SMAD7, EEF2, CDT1, LTK, MARCHF3, RASA4, CYBC1, SNN, NECAB3, MAGED2, TPRG1L, SLC26A1, NIBAN1, PPARD,
TMEM107, TRNAU1AP, SAMD10, SLC2A6, LGALS3BP, AKNA, TMEM259, PPP1R13L, ZNF688, RUSC2, PIDD1, MANF, MLYCD, ORAI3, DRC4, MAPK3, PI4K2A, BTBD8, HERPUD1, H6PD, MARK4, FAM193B, CCDC92, FAAP20, SCNN1D,
WDR19, S100A6, HDAC5, RPL5, SZT2, GOLGA2, RAPH1, TCEAL1, COPA, FLYWCH1, DOP1B, SECTM1, TP53INP1, RPL18A, FYCO1, BTG2, CNOT12, ITM2C, CCDC136, ASB16, IFITM3, MATN1, TMEM63A, RXRB, SPEG,
PEX6, MIB2, TSKU, TAPBPL, CCDC57, TJP2, CLIP2, TMEM101, APOL1, KLHDC2, OAZ1, TPSB2, GPT2, CRTC1, RBCK1, MFSD11, TCEAL9, TCTN1, DUSP8, RPL10A, PCBD2, IL11, TRIM50, NAP1L1, POC1A,
NOP53, N4BP3, MED15, RAC2, EMP2, KLF10, CD83, FERMT2, PANX2, RNPEPL1, ATP6V1B2, KDELR2, TCEA2, BIRC7, RINL, HINT2, SLC17A5, RPL26, APPBP2, KLHDC1, TTC17, TMEM184B, TSLIG3C, KLK1, MZT2A,
RPS3, ENTPD3, KRABD3, MARK3, COLGALT2, MELTF, CCRL2, CEACAM19, EXD3, FTH1, MOCOS, RPL21, SEC61A2, CPAMD8, GSTZ1, COX7A2L, LGI4, RNF187, NAA11, ICA1, SNAP23, ZNF814, LMNTD2, TAFAZZIN, RAB32,
PTPN21, SCARF2, OBSL1, CTSF, MAP2K5, CSAG3, ENSA, SLC5A3, TMOD2, CRTAP, SAMD4A, USP20, USF2, ELAC1, QRICH2, ZNF160, ACTR1B, ZNF451, CYSRT1, NRBP2, LMF1, SGK3, RPL29, TBC1D3L, CTSL,
CYP3A5, APLF, TGIF1, RAB11FIP1, VILL, PIGP, RAB6A, PGGHG, RPL15, CPT2, BCL6, RSAD2, TBC1D22B, SHC2, ARSA, NCBP2L, ATP6V1E1, RPL13A, WBP2, ABHD3, RNF224, GALC, PRKCA, ZSWIM9, OR14L1,
ASPSCR1, TMEM256, EPAS1, PSPH, CARD8, DIRAS2, RRAGC, DNAAF9, ANAPC16, USP29, CA13, MYL5, ITIH4, YPEL5, CCDC97, RECQL5, NFAM1, HLA-B, GLB1, PNRC1, DLG5, DAPK2, CERCAM, NEBL, GMNN,
GDF15, CYSTM1, TOR2A, NEMP2, DENND5A, BIRC3, TTYH3, RNASEK, DHRS12, ILK, R3HDM4, ABHD15, ZNF780B, MYO18B, PRSS8, EME1, SS18L1, PTPRU, KIAA0513, WNT4, SPATA2L, EIF4E3, RHBDF1, MYO16, CCDC102A,
P2RX6, ANO8, PBX4, CACFD1, CALCOCO1, GOLIM4, TNFRSF9, SCART1, SYTL1, TMEM175, RPL19, CCDC183, MAPK8IP2, CERS4, DYNLT1, DSCAM, QPRT, ZNF541, BCL2L11, TBC1D2, PCYOX1L, GRINA, GADD45A, VEGFA, PPDPF,
SFTPA2, RPS19, RALGDS, KDM6B, EGFL7, UBE2L6, SH3GLB2, PITPNM1, CUEDC2, PGAP3, BMPR1B, MXD1, FES, STX16, BTBD19, MAGI2, CLSTN1, CES2, ACSF3, SEC11A, EVI5L, RAB24, RPL3, CD44, UAP1L1,
BCL2L13, ZFP36L1, PRMT2, CYRIA, CFAP410, ALDH2, GINM1, RELN, SLAMF7, PIGX, CNTROB, SOX12, CDPF1, RNFT2, GOLGA8A, ANKRD33, IL17RC, TCIRG1, TRIM69, RBM20, MAP2K2, YJEFN3, KMT5C, VANGL2, GNPTG,
UXT, PLAT, CLDN9, FOXK1, MRPL13, FOXO3, TRAF1, ERGIC3, B4GALT7, AP1G2, CEP131, CRACR2B, SLCO2B1, CTSA, PPP3CA, SLC35E2B, NECTIN2, RPL27A, ANKRD33B, ZNF432, TOM1, BHLHE40, MSRB2, PNKD, DNASE1L1,
FKRP, APBB3, HACE1, HROB, ZNF841, TCEA1, MC1R, SH3GL2, SNX21, CSF1, MFSD2B, SLC12A4, TRADD, RRAD, LRP11, SACK1A, LOC102724560, ULBP2, SLF2, HSF4, ASAH1, RPS4X, TAF1C, PLEKHG4, PIK3C2B,
ALDH1L2, ZNF442, C15orf40, CCDC28A, NAB1, NCSTN, VPS28, TPSAB1, MLXIPL, SESN2, NPL, DNASE2, DUSP3, HAGH, TMEM134, TRIM56, H1-7, DRAM2, FXYD5, FMNL2, ZNF585A, CFAP58, NFKBIE, TRIOBP, DTX2,
STAC3, FHIP2B, COL15A1, PNPLA8, PTK7, GOLGB1, MBD6, CLEC2D, SPSB3, NFKBIZ, GGT7, GMPPA, CLEC18B, PROCA1, PPL, FMNL3, SLC27A3, MAP4K1, SEMA3B, CPNE2, SMPD1, ARHGAP33, BTBD2, FAM89A, ATRAID,
GRIPAP1, ACSM1, DRAM1, MVP, ICAM1, RPL17-C18orf32, ADSS1, CD63, YPEL4, RPS28, CCDC71L, SPATA7, ACAP3, HEXA, LPIN2, SLC25A45, CALY, SPRR2D, EDF1, PPM1M, PPP1R12C, ANKRD37, JUND, LSM8, HMG20B,
ITGB4, METTL9, GOLT1A, FNIP1, BNIPL, PTPRF, HSD17B14, HEMK1, TPT1, PPARA, CREBRF, SLC66A1, WBP1, RPLP0, SKIL, IRF1, ARHGAP4, MKNK2, MUTYH, NR1H3, AGRN, REX1BD, MTMR14, NEK8, AKR7A2,
PRSS27, UBE2H, GTF2IRD2B, TNFRSF14, CIMAP1D, LCAT, CDC42EP5, LZTS1, DMXL2, YPEL3, NEMP1, RHOC, CLCN7, PNPLA7, IRF2BP2, ACADVL, RAD51D, CERT1, GATD3, ZBTB46, KLK4, GAB2, YJU2B, WHR1, YIF1A,
ENO2, ZFAND3, RPL39, XBP1, MMP14, PECR, RPL41, SERINC3, SLC25A6, EMID1, SH3BGRL, SPPL2A, PPP1R15A, ZNF117, CSAD, MAPK12, KLHDC8B, CDK4, CAMK1D, TMEM191C, SERPINE1, ZKSCAN2, ZNF846, SYVN1, ZNF438,
TNFAIP2, REXO5, ST3GAL3, OTUD1, FLCN, DXO, MOSPD1, ABCG2, ODAD4, CNKSR1, CASP8, SELENOO, THBS3, CAPN12, CORO1B, TRIR, LRRC4B, TRAPPC6A, ZFPL1, LDLRAP1, LTA, LRATD1, ADCK5, CFAP44, KLC4,
WHRN, MAP3K8, ARF6, ZNF354B, PMPCB, SEMA4C, HELZ2, NFKB1, LMF2, WASHC1, VAT1, ASS1, EZH1, GP6, BCAS3, RTN4, MOV10, SPAG4, PDGFA, KMT5A, DDRGK1, HID1, LILRB4, RUSF1, LRRC8D,
ZBTB22, UBXN1, TTC28, EXOC3, TJP3, RPL18, GYPE, DNHD1, LSR, SHMT2, TRIB3, TMEM170B, PRSS37, BRPF3, SLC34A3, SPG11, ACTA2, MFHAS1, LMTK1, CRTAC1, RNF215, STK40, FLT3LG, GREB1, VSIG2,
STRA6, PTH2R, ENO3, PXMP2, ARMCX3, FOSL2, HPCAL1, SLC16A8, ST3GAL2, SLC25A16, GLI4, GALNT5, ANKRD10, PLK3, MATCAP1, LTB4R, RACK1, KATNIP, ABTB1, KCTD11, EFHD2, DCTN2, FA2H, PSME1, MMP24OS,
EBI3, FAHD2A, YIPF3, TNRC18, GIPR, CREBL2, ZNF837, SHARPIN, NFKB2, ALG10B, TNFRSF13C, SLC6A9, STAT2, SLC1A4, CMPK2, ADGRB1, HAUS4, MCRIP1, MROH1, PSKH1, ERP29, ZIC3, SPPL2B, CDIPT, ELMO2,
NLRP4, ALDH1A1, ZNF821, RAB4B, DNAJC4, TMEM234, GOLGA8B, TKFC, ABHD8, SCO2, ERV3-1, ZNF600, RNASEH2A, PARP4, MSANTD2, SLC38A7, MGST3, TTYH2, IFT20, GABARAPL1, RPA3, DCAKD, ALDH3B1, MAPK8IP3, ETHE1,
ZNF497, RAD9B, WDR31, PHF1, BRME1, RPL32, B4GALNT1, EXTL1, ANKRD36B, CALCOCO2, CASD1, ARC, ADA, ZNRF1, CENATAC

Down-regulated or lower (1774):
CDK12, ARMC1, UBN1, ATP5MF, NUS1, BUB1, ABCC4, RDH13, DCLRE1A, PIGS, ABCC5, DCAF17, AQR, CLTC, TMX1, SUGT1, CAVIN2, GCN1, IKZF5, LYN, CHID1, COMMD9, CSDE1, POLR2K, ITPRID2,
HACD3, MRPS30, EIF1AX, SDHB, ATP11B, POLR3E, STAM, SLC27A4, CARM1, RAB35, YWHAE, EXOSC7, GPHRA, MRPL1, UTP4, ANKLE1, PSMA1, SMAP2, UTP6, NR6A1, ACSL4, SMC4, DIXDC1, GMPS, DDX20,
URB2, LTN1, SPMAP2L, PECAM1, UPF2, CD46, MAN1A2, METAP2, SLMAP, ATRX, LEMD3, HARS1, TIMM17A, OXSR1, MRTO4, TIMM50, TCF12, STEEP1, ATP5PB, HCCS, GEMIN4, ADAR, CDC40, TOMM6, CISD1,
HMOX2, LRRC59, SRRD, TIMM13, APEH, CRIM1, NUP58, KTN1, SMN1, DCUN1D5, SYNCRIP, HSBP1, RAB10, SDHAF3, ANAPC1, SRP9, RAD18, RPRD1A, ZNHIT1, LOC112694756, CEP57L1, MAP4K4, GIGYF2, PER1, GRB2,
STARD7, NUFIP1, PTPN1, GNB1L, NCBP3, MAD2L1, STOM, DNAJC2, SENP3, DCK, PGM2, PAH, PPIP5K2, CCDC47, SF3A1, ARPC4-TTLL3, NUP188, SMAD5, MICOS10, PPP4R2, PSMA2, DHX34, SUCLG2, NAF1, SNAPC4,
BAG5, MAP3K4, ATG4C, THAP4, RSAD1, TCOF1, PRDX4, FABP5, PES1, MKI67, PGRMC2, PAK1IP1, GRPEL1, PRKAR2A, TIPIN, SLC25A30, PLPP2, SH3PXD2A, EIF2A, POM121C, CENPX, OXSM, PGAM4, B3GLCT, TAF9B,
NUDT21, PSMB2, HIGD1A, CRYZ, SALL2, PPM1J, BZW1, SF3B5, SDE2, PNO1, BPTF, STK38L, PNKD, HNRNPL, PSMB6, RBM15, NPM3, TMA16, TAGLN2, MEX3A, TANGO6, ZNF770, MON1A, POLR2A, RPE,
RABEPK, METTL16, ZNF341, CPSF7, KIF3A, KIAA1958, ETF1, DCAF1, LIN9, CNBP, PCM1, KAT6B, DENR, NPM1, KLHL17, G3BP2, ZDHHC20, FGFR4, GLOD4, UBXN2A, UBA1, POP5, AHSA1, SSRP1, UBE2G1

Gene set: GSE222047 0 V 1 IMIDAZOLE HUMAN
Study: GSE222047
